Set: MGS924 Murine age7wk heart doxycycline treated v WT GSE23598
Species: Mus musculus
Database: Enrichr library SysMyo Muscle Gene Sets
Study: GSE23598
Set type: genes differentially expressed in disease samples or models against controls
Resource: http://sys-myo.rhcloud.com/

Down-regulated or lower (153):
Ccng1, P2ry6, Itga6, H2-Ab1, Cd83, Hsph1, Chek2, C1qb, Uba7, Aspn, P4ha1, Glipr1, Aplnr, Marcks, Col6a1, Tm6sf1, Fitm1, Cfp, Tecr, Col3a1, Ube2l6, Mylk4, Lcp1, Vcan, Cd48,
Ift122, Ky, Nrep, Dab2, Thy1, Bmal1, Dpt, C1qa, Anxa2, Gzmm, Fam111a, Retnla, Tlcd2, Acta1, Ano10, Ly86, Cyth4, Mest, Gusb, Lxn, Wnk1, Adam17, Islr, Bgn, Atf5,
Cd68, Ndn, Col6a2, Plac8, Ccna2, Laptm5, Tyrobp, Csf1r, H2-Eb1, Spon2, Tppp3, Cxcl16, Col4a1, Dcakd, Cnpy4, Mlkl, Col5a2, Tmtc4, Gng11, Fhl2, Ptgr1, Pi16, Cmtm3, Gimap4, BC028528,
Cd34, Mgl2, Nrros, Slamf9, Col15a1, Bank1, Ndufs8, Coro1a, Serpinf1, Efhd1, Oxct1, Cd74, Alas2, Mfap5, Rflnb, Casq2, Mfap4, Ccl12, Col6a3, Tpm4, Anxa3, AW112010, Pcolce, Nudt4, Mrgprh,
Adgre1, Lyz2, Nrp2, Fbn1, Clec4a3, Vim, Fam81a, Lrrc3b, Rgs10, Fstl1, Stab1, Col1a2, Arhgap18, Cilp, Lypd8l, H2-Aa, Lst1, Tubb2a, Fcrl2, Pxdn, Cryba4, C1qc, Tmsb4x, Cxcl9, Cybb,
Sh3bgr, Mcub, Meox1, Ccl7, Col1a1, Casp1, Gas1, Cd52, Slc36a2, Ctss, Ighm, Higd1b, Cd55, Nts, Arap1, Folr2, Pla2g5, Serpinh1, Tgfb1i1, Itga1, Col5a1, Nckap1l, Ecm2, Isg20, Efnb3,
Ggcx, Ccnd1, Itgb6
